PAX5
Homo sapiens, ChEA3 benchmark signatures

Content: genes that change after knockdown of a transcription factor in a lymphoblastoid line

Genes (600):
PRICKLE1, ST6GALNAC4, CCL22, ZBTB38, GBP4, MS4A7, GTPBP8, DUSP6, METTL13, PTPRF, EFR3A, TNFRSF13B, IFFO1, LPAR2, KLK4, TNFAIP3, KYNU, SLC25A44, ENPP2, BHLHE22, TIPE3, BAIAP2L1, PON2, POGLUT1, ZBTB32,
RASA1, DDX46, TTC3, PDGFD, SLC37A4, SSPN, SAR1B, BIRC7, KIFAP3, NDUFAF2, PIGC, CCL17, TNFRSF18, GRM8, ARHGEF3, MOXD1, ATP1B1, MYBPC2, EOMES, COL24A1, FCRLB, PER2, SNTB1, NEUROG2, SCARB2,
TMEM156, TMEM187, SAMD9, STARD13, WDHD1, DLK2, ODAD3, IFNGR2, SUN1, UBE2J1, IL4R, FGD3, SH3PXD2A, SKP2, CTSS, PEX11B, SLC39A8, TACC1, SRI, PRKAG2, ATP5MF, TYROBP, LINC00158, GNAS, H1-0,
SLAMF6, RAB37, TMEM164, ICAM2, TMT1A, LYAR, RGS16, ACTR1B, JOSD2, ZBP1, ENO2, SLAMF1, IKZF1, ZDHHC14, MRPL51, CASP4, EMX1, FAM167A, NFKBID, DONSON, GOT1, PRKAA1, NT5C3B, IL1B, PINLYP,
DMAC2L, H2AC6, PLCL1, TMEM167B, GATM, ILDR1, MTCH1, PLAAT4, CDC42EP2, CPD, EXO1, PGLS, PPP1R15A, RPP25, KLF12, FADD, TRIB1, GNG11, THOP1, CLIC6, EPB41L3, WDR37, BMP2, SLC75A1, SORBS2,
NFKBIZ, SLC3A2, NDRG1, ITGB7, ARSA, SLC20A1, TPTE2, IFRD1, SPTSSB, SH2B2, SP100, S1PR4, CCP110, ALOX5AP, GNPDA1, MFHAS1, MAPKAPK2, PGK1, JAK2, RCSD1, TMEM175, CDK14, CORO1A, MIR155HG, ZNF701,
GRAP, PPP1CA, TIMD4, TMEM100, SNAPC4, FKBP15, RXRA, TATDN3, ERI1, CLCN6, PLIN3, NRROS, COQ9, WARS1, TMEM91, ZCWPW1, COL5A1, FAABTP, HERC6, PHF13, FGF11, AUNIP, SCAND1, USP6NL, HPCAL1,
RHOF, PDXK, PLAAT2, PARP12, SLC25A37, TWSG1, ENTPD1, CZIB, PATL1, KYAT1, NETO2, PHYH, IFI6, GBP6, GEMIN2, CCDC34, APOL3, TULP4, RNF103, PNKD, CYSLTR1, MMP7, GAPT, ZNF165, PLEKHF1,
DPCD, S100A9, MX2, BCAR3, CDH16, RBBP8, CXXC4, DDIT3, ACY3, ITPRIP, PEX10, LIN7A, PNOC, TSPAN31, RTL8A, MAX, TMEM14B, GALK1, GSDMD, ENPP4, FAM133B, ACSM3, TGIF1, DIPK2A, H2BC5,
PRMT2IP, SKAP1, KLHL18, NHERF1, PCMTD1, YAF2, PCED1B, TGM2, GPX7, SLC25A29, TENT4A, NSUN2, CMTM3, TCFL5, SRA1, NEMP1, SLC9D1, ASF1A, ITPR3, MXD4, FOS, ADCY3, NFYC, STK3, IL18R1,
MARCKSL1, NFKBIE, IFI35, TMEM140, CCND1, ZNF318, ITPKA, CCND3, CCDC14, BTN3A2, MTTP, SLC4A7, NHLRC3, KCNN4, MRPS26, IFNA2, EPDR1, RIMS2, S100A10, TUBB2B, IRF8, SH3TC1, ATP8B4, CABLES1, RAB23,
SS18L1, ATG14, RGCC, RAB9A, LMO3, GOLT1B, PARD6G, ADAM15, CCDC102A, LHX2, CENPE, DUSP14, FRMD4A, LRRC26, MXD1, D2HGDH, ACAD8, COPRS, CCT4, CAPN2, FGFRL1, JAML, GBP2, IMMP2L, PAQR8,
STX11, CCNY, FAM161A, RBM43, KDM2B, SMIM3, PIK3C2B, NCALD, PSAP, GSTP1, IMPDH2, WIPI1, CREBZF, SUPT4H1, GDF15, ANKFY1, CHCHD6, PIK3R6, MAST3, MACROH2A1, MMAA, DNAJC13, LZIC, ARHGAP21, TNS3,
MGME1, MYC, TNFSF4, PRDM4, DESI1, FAM168B, LAMP3, FILIP1, IQCK, GPN2, GJB2, CASP1, GLDC, RIPK2, SETX, CDC42EP5, CA12, RAB31, SPATA24, IL23A, CD53, GLA, SNHG15, CD86, CAMP,
ALKBH5, UVRAG, KIF13B, GIMAP6, CITED2, BIRC3, GPR18, AXIN1, YPEL5, MKNK2, TP53INP1, BICRAL, SMIM14, RNF121, ETV5, TGFBI, RAB29, FEZ1, TMED1, DHRS9, BLK, KLHL13, TRANK1, PRXL2B, CTXN1,
INHBE, OAS2, CA2, FLOT2, IFI44L, ATP6V1E2, DYNLT1, SNX17, SLC25A15, ATOSB, PPM1D, RTTN, PTK2, SLC45A3, BCL2L15, TOMM34, ADGRG5, NUMB, CNOT1, PMVK, GUCY1A1, PA2G4, SLC44A1, BTLA, RNF144A,
IRAK2, ELF1, RNASE6, ANKLE2, TNF, F13A1, PCMT1, ASH2L, LIAT1, SLC27A3, ITGA1, POLE4, ISG15, SLC30A1, SLC7A7, TMEM8B, CIRBP, EIF4E3, TRIM32, NCAM2, GZMH, ACADM, PRL, SLC43A3, TAPBP,
ATP2C1, NAB1, PARP14, GALNT10, ZCCHC7, ZNF280B, MARF1, FKBP1A, PELO, GPSM3, SELL, IFI27, FAM81A, DOCK10, TPRG1L, MAP3K4, TENT5A, MFN1, PRDM1, KCTD9, TIPE2, CD99L2, TESK1, BZW2, GIMAP4,
VPREB3, PNO1, ETFB, PLPP3, POMT1, AFG3L2, LEMD3, KIAA1671, PRPF3, WRN, RRP7A, UBE3A, NICOL1, FAM13B, FBXO33, A4GALT, H4C8, KBTBD8, TMPRSS3, SETBP1, CBLB, JMJD8, MVP, RHOG, TNFRSF21,
GPR34, ZMYM1, STARD5, TLE6, KLF2, ISG20, PLIN2, FNBP4, FEZ2, CARD16, SESN3, RHOU, GLRX, IL32, EVI2A, PILRA, CBR4, PLP2, LACTB, IL1A, HELLS, MCRIP2, CYB561D2, SP140, DRAM1,
NINJ2, KAT2B, ATXN1L, SLCO5A1, VAMP1, CMKLR1, GLG1, ICOSLG, PPP2R5A, AMMECR1, TMED7, ARFGAP2, S100A11, JUN, DENND6B, CTBP1, EHBP1, SPATS2L, NCK2, RAB11FIP1, LRRK2, NAPSB, QPRT, MED28, TBC1D9B,
HES4, KGD4, FGFBP2, ITGB2, CSK, GLT8D1, VGLL4, SEH1L, PPIL3, SLC71A2, MAP7D2, GNG8, MND1, RIC8B, SGMS1, B3GALT4, STARD3NL, VCAM1, XCL1, TRAPPC6B, IFNAR1, EPSTI1, ERO1B, BOD1, HMOX1,
ZSCAN2, DDX55, JAK1, FABP4, ANGPTL6, FCER2, ACP5, ARLN, JPT1, CARD8, DNAJB6, PRAG1, GSTK1, G6PD, UBE4B, TBX15, NFE2L2, VPS4A, CCDC24, RBM17, MCM10, BMF, PPP3CC, NEURL3, RAB20,
SQSTM1, AP3B1, RTN4IP1, ARHGEF6, FKBP9P1, TBC1D10C, ARL6IP5, CYBRD1, ADA2, NINJ1, ZNF232, ACKR3, AOC1, POLR2K, SLCO4A1, SNHG1, TNPO2, GPRC5C, GATAD2B, PAPSS2, ZYG11B, CDCA7, DCTN5, TNFRSF17, TCF20
